Organism: Rattus norvegicus
Source: Enrichr library DrugMatrix
Set type: genes differentially expressed in rat or human cells and tissues after a compound
Resource: https://ntp.niehs.nih.gov/drugmatrix/

Up-regulated or higher (306):
A2m, Abhd14b, Acaa1b, Acaa2, Acadl, Acsl4, Acsm2, Acta2, Adamts1, Adgre5, Adora3, Agt, Akr1a1, Akr7a3, Alad, Alb, Amigo3, Aox1, Apoa1, Apoa2, ARD1, Asgr2, Atf3, Atp5f1d, Atp6v1c1,
Azgp1, Bola1, Brd2, Bsg, Btf3, Btg2, C1qa, C1qb, C1qbp, C1qc, C9, Cavin3, Ccdc86, Ccs, Cd14, Cd74, Cebpd, Chac1, Chkb, Clic2, Clk4, Clpp, Clu, Cnot8, Cnppd1,
Comtd1, Copb2, Cops4, Cox19, Cp, Cpn1, Cpt1a, Creg1, Creld2, Crym, Cstb, Ctsl, Cxcl1, Cyp2c22, Cyp2c6, Cyp2e1, Cyp3a18, Cyp3a23-3a1, Cyp3a9, Ddx1, Ddx24, Decr1, Degs1, Diaph1, Dnpep,
Dohh, Eef2, Ehhadh, Lbp, Eif2s1, Eif2s2, Eif3g, Eif4a1, Eif4e2, Eif4ebp1, Eif5, Emc3, Enc1, Ephx1, Etf1, F5, Fabp7, Fbl, Fkbp11, Fmo5, Fos, Ftcd, Fth1, Fuca1, Gadd45a, Gar1,
Gars1, Gc, Gda, Gdf15, Gem, Glyatl2, Gmppa, Grhpr, Grpel1, Gspt1, Gsta2, Guk1, Haao, Hacl1, Hadhb, Herpud1, Hmgn1, Hp, Hrg, Hsd17b2, Hspa8, Idi1, Ier2, Igfbp2, Immt,
Ipo4, Irf7, Isyna1, Itpa, Jagn1, Jun, Junb, Kdelr1, Klf6, Lage3, Lcn2, Lgals3bp, Lman1, Lsr, Lurap1l, Macrod1, Manf, Mat1a, Mbd3, Mbl1, Mecr, Med1, Mfsd2a, Mif, Mpnd,
Mpst, Mrpl10, Mrpl16, Mrpl9, Mrps12, Mrps18b, Mrps23, Mrps9, Msrb1, Ncln, Ndufa10l1, Ndufa5, Ndufb8, Ndufs7, Net1, Nfe2l2, Nipsnap1, Nit1, Nlgn2, Nob1, Nr0b2, Nrbp2, Nsun2, Ntmt1, Nubp1,
Nudt4, Nupr1, Oas1k, Odc1, Orm1, Osgin1, Paox, Pccb, Pck1, Pde4b, Pdia5, Pecr, Pelo, Pfkfb1, Pitpnb, Pkdcc, Plaa, Plac8, Plpp2, Pnpla2, Pnrc1, Polr2i, Ppan, Ppp1ca, Proc,
Psma4, Psma6, Psmb10, Psmb3, Psmb4, Psmb7, Psmc2, Psmc4, Psmd12, Psmd2, Psmd3, Psmd4, Psme1, Psme2, Psme4, Puf60, Pxmp4, Rab5if, Reep6, Retsat, Rexo2, RGD1309362, RGD1561181, RGD1563521, Rnps1,
Rpl10, Rpl10a, Rpl12, Rpl39, Rpl6, Rps10, Rps11, Rps15, Rps17, Rps19, Rps20, Rps3a, Rps6, Rpsa, RT1-Da, S100a9, Sar1b, Sars1, Sdf2l1, Serpina11, Serpina3n, Serpina7, Serping1, Sert1, Shfl,
Slc22a1, Slc22a18, Slc22a7, Slc25a25, Slc25a30, Slc4a4, Smad5, Sod2, Srm, Ssr2, Stap2, Stat3, Stbd1, Stx18, Stx5, Tars1, Tgm2, Timm13, Tmem147, Tmem14c, Tmem205, Tmem256, Tmem53, Tnfrsf12a, Tnfsf12,
Tprg1l, Tpsb2, Tpt1, Trap1, Trappc6a, Trim28, Triobp, Tsku, Ttc1, Ttn, Tyrobp, Ube2b, Ube2g2, Ube2z, Ubqln1, Ugdh, UGT1A6, Urah, Uso1, Usp18, Vegfa, Wbp2, Wdr12, Wdr18, Xylb,
Yipf1, Ywhag, Zeb1, Zfp36, Zfp36l1

Down-regulated or lower (294):
Rarres2, Cyp4f6, Tmem254, Clpx, Dmgdh, Ndfip1, Hspa5, Acsl1, Atp5pb, Adss2, P4hb, Rmnd5a, Lrp1, Sod1, Use1, Cdo1, Itih3, Ppp1r3c, Comt, Isca2, Ethe1, Adh1c, Ndufb5, Rbm39, Fbp1,
Gjb1, Aldh3a2, Gamt, Aadac, Apcs, Oaf, Gsta3, Slc19a2, Snx3, Hibadh, Snrnp25, Pmvk, Map2k5, Tbca, Gls2, Cmpk1, Pgrmc1, Uqcrh, Dpys, Gbe1, Cdc50a, Srd5a1, Ssr3, Sult2a1, Fetub,
Crem, Eci3, Plg, Sult1a1, C1s, Cyp7a1, Akr1d1, Clp1, Acox1, Gstt3, Timm23, Selenof, Atp5mc3, Sc5d, Stag1, Serpind1, Pgam1, Ssx2ip, Pah, Cela1, Glul, Mrpl18, Lypla1, Csrp1, Gldc,
Etfb, Enpp3, Kank1, Cyp2c11, Gckr, Upb1, Sult1e1, Echs1, Cbs, Ebp, Kynu, Cyp2f4, Ctsc, Havcr1, Cdh1, Slco1a1, Galnt11, Lrpap1, Dhrs3, Mpc1, Ahcy, Gucy1b2, Hsd17b12, Scp2, Amfr,
Nsdhl, Tmem150a, Acadm, Depp1, Parp16, Maob, Slc39a8, Sigmar1, Pabir1, Prdx1, Cyp51, Abcb11, Avpr1a, Os9, Cox5a, Dynlt3, Lcat, Acly, Fabp1, Pc, Enpep, Atp6ap2, Park7, Rab38, Pon1,
Fasn, CES5, Rdh16, Atp5mc2, Ivns1abp, Furin, RGD1565889, Macroh2a1, Akr1c14, Bckdhb, Sdhb, Ctsh, Rnls, Calm2, Vkorc1, Tm4sf4, Hao2, Aifm1, Stmn1, Gnpnat1, Pttg1ip, Mcee, Gdi2, Cox7b, Pon2,
HIST1H4B, Ldhal1, Dnase1l3, Cd302, Stac3, Inpp5d, Pnp, Vtn, Rbp1, Nt5e, G6pc1, Cth, Rfk, Dstn, Nr1h3, Hsbp1, Rnase4, Ca3, Ndufv2, Bcap31, Khk, Rcbtb2, Hsd17b10, Cand1, Ppif,
Suclg1, Gnmt, Hnrnpm, Ang, Tmed2, Tsc22d1, Cxcl12, Atp5mf, Atp5po, Serpina3m, Txn1, Ostf1, Atp5f1a, Apoe, Ppa1, Fads2, Adi1, Tgoln2, Baat, Cpq, Selenbp1, Pex5, Ece1, Mrpl15, Esd,
Nnt, Nit2, Smim14, Pgk1, Slc37a4, Acadvl, G0s2, Nrep, Prodh1, LOC685548, C9h2orf69, Xpo7, Acss2, Dhtkd1, Prph, Pemt, Agxt2, Gk, Insig2, Atp5f1c, Otc, Icam1, Mtch2, Cpb2, Fads1,
Ivd, Acy1, Bkgd, Ddc, Dpyd, Abcc6, Cept1, Pdia3, Tmem176a, Slc10a1, Ugt2b15, Sdhd, Rps8, Mgst1, Tspan12, Uba2, Ankrd13c, Pacc1, St3gal6, Hsd17b6, Ugp2, RGD1564906, Ephx2, Htra1, Spp2,
Chpt1, Aadat, Dio1, Sypl1, Ces1c, Mtarc1, Tram1, Cyp1a2, Trim5, Tst, Slc2a2, Cd1d1, Nlrp6, Sparc, Apoc1, Adtrp, Pgcka1, C3, Serpina3c, H1f0, Lipc, C4bpb, Serpina10, Selenop, Dgat2,
Ankrd46, Cldn3, RGD1565157, Urod, Cfi, Polg2, Alas2, Rida, Cycs, Zfyve21, Cops2, Wfdc2, LOC120101643, Hspe1, Pklr, Ldha, Tm9sf2, Adhfe1, Mgat4b

Gene set: Clomiphene-250 mg/kg in CMC-Rat-Liver-3d
